Gene list: Mouse brain (ventral tegmental area) 10 months vs 18 months GSE45044 aging:239
Species: Mus musculus
Database: Enrichr library Aging Perturbations from GEO
Study: GSE45044
Set type: genes differentially expressed between older and younger samples
Resource: http://www.ncbi.nlm.nih.gov/geo/

Up-regulated or higher (404):
Uso1 Reck Ide C1qa Ccn2 Uap1 Cd300lb Pcdhb7 Asb5 Mkrn3 Folh1 Lgmn Chuk Lmcd1 4930570G19Rik Zfhx4 Slc16a4 Trpc3 Sec24d Csgalnact2 Dsp Tmeff1 Tubgcp2 C3ar1 Gnai3
2900052N01Rik Phc2 LOC548102 Bbs5 Col11a1 Pdk4 2810032G03Rik A230103L15Rik Sox17 E330037M01Rik Rnls Slc16a1 Zfand4 Cd9 H3c15 Bivm Pls1 Erdr1x Adcyap1 Abhd17c Zbtb18 Zc3h6 Tph2 Usp18 H2-Q7
AV099323 Lgals3 Tspan12 4930445K14Rik Ubtd2 Strn3 Itprid2 Gm14288 Ctxn3 Tmem245 Iigp1 Ino80c C1qc Arid1a Wnk3 Pitx2 Zfp825 Ifit1 Alad Csf3r Cav1 Zfp868 Ccnb1ip1 Papolg Parp12
Rtkn2 Mex3d Adrb2 Zfp386 D9Wsu74e Amd1 Zfp7 Fas A130064L14RIK Armcx5 Cst7 Parp9 B830012L14Rik Ifi27l2a Usp11 Gbp2 P2ry12 Gorab BC061194 Stard3nl Agmo Ctla2a Pon3 Ifit3 Tpbg
Cacng3 Cahm Vstm2a Slc15a3 Apba2 Gbp3 Cdk5rap1 Dpy19l4 Cmtm3 Iqcf3 Gatm Egf Sgk1 Sp3 Prdm4 Mpeg1 Srsf7 Mgp D930002L09Rik Rab18 Amfr Crybg2 Pank3 Gpr84 Triobp
Rhoj SIGLEC5 Emg1 B430007K19RIK Ppwd1 Pmaip1 Plekha3 Khdrbs3 Smad6 Casp12 Nhlh2 Gabrg1 A330068G13Rik Lpcat4 Aldh3a2 Mycbpap Plgrkt Anxa3 Rad1 Ctnnb1 Acy1 Ccl6 Rab20 Eif2s3x Hey2
Mex3c Ift70a1 Thumpd1 Mir22hg Isg20l2 Flvcr2 Rtp4 Zfp423 Pald1 Cyp2e1 Pno1 D130051D11Rik Ccp110 Pwwp3a Calcr Dusp6 Xpc Wif1 Dmp1 Pisd Tet2 Tmem117 Dync1li1 Far2 Phyhd1
Ovgp1 A330023F24Rik Qrich1 C4b Mgat2 Pcdhb22 Lyz2 Slc25a16 Atp5pb Otx2 Zfp729a Naalad2 9330199F22Rik A2m Gabrg2 4921511C10Rik Asb3 Slc22a4 Vim Esm1 Fam91a1 Tlr3 Esyt2 Ftx Lilrb4a
Iqschfp Irf9 Dars1 Ifi44 Cap1 Ptpn20 Fcho2 Lgals3bp 1110059G02Rik Tlr2 Scrg1 Pcdhb9 Slc36a4 Mpp4 Slc27a2 Caprin2 Gsr H2-Q6 Cbfb Lum Ocel1 D5Wsu152e H2-L 6330563C09Rik Tent2
Hexb Fli1 Foxc1 5530402H23Rik Lpxn 2210418O10Rik Pou4f2 Mamdc2 LOC100503244 Gm6658 AW557046 Rps19-ps3 Pcdhb3 Ackr3 Zfp600 Cd68 Irgm1 Lbr Gm4983 Ggact Slain1 9630021D06RIK Nudt10 Hk1 Gpr37
Pdxdc1 Snx10 Gt(ROSA)26Sor G530011O06Rik Htr2c Ifitm3 LOC106740 Map2k1 Kcna5 Pnoc Sostdc1 Stk25 Fam32a Pex12 Med27 Slc6a4 Crh Pld4 LOC102640479 Mat2b Rasgef1b Tgtp1 Cntn5 Rp2 Zfp930
Gm4491 Ap1s3 Rbm45 Hmcn1 Ms4a4d A730059M13Rik Hscb Gm16233 Olfml1 Pcdhb20 Zfp280c Cd300lf Trrap Atp8b1 Klf10 Cd52 G6pdx Spata7 Myzap Kcnt2 Ccdc122 Ube2d1 Ubiad1 Trappc2 Sowahc
Pcdhb17 Tlr1 Trmt11 Mapk1ip1l Plek Casp2 Pcdhb21 Smim3 Slc11a1 Fam171a1 B2m Bhlhe40 Gng10 AF251705 AI594671 Ranbp1 Rasip1 Lrif1 Txndc12 Mid1 Tfdp1 Mup7 Eea1 Irf8 Gfap
Ints2 Zfand1 Oas1a Itgax Mex3b Clk4 Sox8 Cd48 Rnu7 Slc66a3 Zbed4 Pdia4 Mthfsl A930035E12RIK Snhg14 Rarres1 Pfn1 Adm Irf7 Serpina3n A830010M09Rik 4632415L05Rik Npy5r Enpep Slc39a10
Paip1 Arrdc3 Itgb2 Ldb2 Fgfbp3 Rsl24d1 Lsm2 Synpr Elovl2 Hck Oasl2 Ccdc126 Asic2 Alyref2 Fam221a Gorasp2 Sult1a1 Phf11d Dhx35 LOC100505067 C030023E24Rik Npy2r Vip Myoc 9130022E09
Pla2g5 4930579G24Rik Cuedc1 2610202C22Rik Clec7a A530053G22Rik Plscr2 Asb4 Cpeb1 Casp9 Prr3 Fam76b Gm4924 Ranbp9 Ugdh Gbp7 Asb8 D030029J20Rik Ccl3 Med21 4930442H23Rik Tox3 Zfp945 Lyz1 Pcdhb11
Spp1 Tm6sf1 Bcl2a1a Nlrc5

Down-regulated or lower (196):
1500004F05Rik, 1700012D01Rik, 1700100M05Rik, 2700079J08Rik, 2900041M22Rik, 4122401K19Rik, 5730409N24Rik, 6430706D22Rik, 6720407P12Rik, 9430030N17Rik, 9430098F02Rik, A530083I20Rik, A730034C02, AA986715, Abhd14b, Ackr5, AI256396, AI451250, AI661453, Ang, Apol8, Arl6ip5, Armc5, Atic, AW495222,
B130021B11Rik, B230214O09Rik, B230311B06Rik, BB166591, BB211804, BC052040, Bco2, Borcs6, Brip1os, Bub1b, C630050I24Rik, Hpca, Cadm4, Ccdc71, Cct7, Chtf8, Cideb, Cldn34d, Clec10a, Clmp, Cnpy4, Colec11, Copz2, Cplx3, Csnk2b,
Cyb5r2, Cyp4x1, Ddah2, Ddit4, Ddx4, Dhrs4, Dhrsx, Dlg2, Dlx1, Dmrta1, Dmrta2, Drap1, E2f6, Elfn1, Emd, Eml2, Eps8l1, Fads2, Fam181b, Fhip2b, Fkbp2, Fkbpl, Foxj1, Fus, G730007D18Rik,
Gm10010, Gm10401, Gm13112, Gm14137, Gm16527, Gm8273, Gmppb, Gpld1, Gpr162, Gpr61, Hdac8, Hmg20b, Hspa1a, Hspa1b, Ifitm1, Itgam, Kctd11, Kctd21, Lcn2, Liat1, Lmx1a, LOC102639375, Lrg1, Lsm14b, Ly6h,
Lypd1, Lyrm4, Map2k6, Matn4, Mboat2, Med9os, Mirg, Mpdu1, Mrpl43, Msantd1, Mt3, Mtrf1l, Mul1, Ndufaf2, Ndufs5, Nnmt, Nol10, Nyap1, Ooep, Ormdl3, Otog, P3h4, Pantr1, Pf4, Pfdn6,
Phactr1, Phpt1, Phyhip, Plekhd1, Plekhd1os, Pmch, Pnma3, Ppp1r17, Ppp1r37, Ppp5c, Prima1, Prl, Prpf19, Prr18, Prss12, Ptpn4, Pycr1, Rab5c, Rac3, Rec8, Rhov, Rnase6, Rpp25, Rsl1, S100a9,
Sema4f, Sema6b, Serpinb6b, Sfxn3, Sh2d5, Shisa4, Slc1a6, Slc38a5, Slc39a1, Slc68a2, Slc6a11, Slc6a7, Slc7a10, Sncg, Spr, Srp54b, Ssh3, Stk32c, Stum, Sult5a1, Taf1a, Tatdn2, Tceal3, Tmem101, Tmem121,
Tmie, Tnnt1, Tspan17, Tst, Ttr, Ube2s, Ucp1, Usp5, Uts2r, Vcp, Wfdc18, Wfs1, Yipf2, Zc3hav1l, Zdhhc22, Zfp428, Zfp593, Zfp775, Zfp866, Zfp874a, Zfp963
